Gene set: CPC012 HCC515 6H-k784-3131-10.0
Species: Homo sapiens
Database: Enrichr library LINCS L1000 Chem Pert
Set type: genes differentially expressed after treatment with a drug or compound
Resource: https://clue.io/

Up-regulated or higher (88):
- TGM2 (transglutaminase 2)
- ARHGAP28 (Rho GTPase activating protein 28)
- HUS1 (HUS1 checkpoint clamp component)
- ARHGEF3 (Rho guanine nucleotide exchange factor 3)
- BATF (basic leucine zipper ATF-like transcription factor)
- TLCD3A (TLC domain containing 3A)
- FOXC2 (forkhead box C2)
- DNAI2 (dynein axonemal intermediate chain 2)
- MIA2 (MIA SH3 domain ER export factor 2)
- ANKRA2 (ankyrin repeat family A member 2)
- LOC644450
- SOS2 (SOS Ras/Rho guanine nucleotide exchange factor 2)
- KLHL21 (kelch like family member 21)
- TRIM13 (tripartite motif containing 13)
- STX1A (syntaxin 1A)
- CEP76 (centrosomal protein 76)
- ENSA (endosulfine alpha)
- HEMK1 (HemK methyltransferase 1, mitochondrial release factors N(5)-glutamine)
- ATP6V0C (ATPase H+ transporting V0 subunit c)
- GNL3L (G protein nucleolar 3 like)
- DMWD (DM1 locus, WD repeat containing)
- CFH (complement factor H)
- NEU2 (neuraminidase 2)
- CRKL (CRK like proto-oncogene, adaptor protein)
- EPHA3 (EPH receptor A3)
- HOMER2 (homer scaffold protein 2)
- PAX4 (paired box 4)
- CTBP1 (C-terminal binding protein 1)
- NALF2 (NALCN channel auxiliary factor 2)
- GLP2R (glucagon like peptide 2 receptor)
- REG1CP (regenerating family member 1 gamma, pseudogene)
- BCLAF1 (BCL2 associated transcription factor 1)
- ATP6V0E1 (ATPase H+ transporting V0 subunit e1)
- P2RY2 (purinergic receptor P2Y2)
- UBE3B (ubiquitin protein ligase E3B)
- PRDM1 (PR/SET domain 1)
- MELK (maternal embryonic leucine zipper kinase)
- MLN (motilin)
- CLIP1 (CAP-Gly domain containing linker protein 1)
- PLCE1 (phospholipase C epsilon 1)
- CD44 (CD44 molecule (IN blood group))
- DISC1 (DISC1 scaffold protein)
- IGHM (immunoglobulin heavy constant mu)
- BBX (BBX high mobility group box domain containing)
- HNRNPA3 (heterogeneous nuclear ribonucleoprotein A3)
- AGL (amylo-alpha-1,6-glucosidase and 4-alpha-glucanotransferase)
- CCL25 (C-C motif chemokine ligand 25)
- HSP90B1 (heat shock protein 90 beta family member 1)
- UTP14A (UTP14A small subunit processome component)
- PHGDH (phosphoglycerate dehydrogenase)
- ANKRD36BP2 (ankyrin repeat domain 36B pseudogene 2)
- DICER1 (dicer 1, ribonuclease III)
- HLTF (helicase like transcription factor)
- CORO1A (coronin 1A)
- ADCYAP1 (adenylate cyclase activating polypeptide 1)
- GJB5 (gap junction protein beta 5)
- ZNF586 (zinc finger protein 586)
- CPD (carboxypeptidase D)
- TGFB3 (transforming growth factor beta 3)
- FNBP1 (formin binding protein 1)
- NREP (neuronal regeneration related protein)
- NPAS1 (neuronal PAS domain protein 1)
- AKAP8L (A-kinase anchoring protein 8 like)
- CCND3 (cyclin D3)
- CIZ1 (CDKN1A interacting zinc finger protein 1)
- DNTTIP2 (deoxynucleotidyltransferase terminal interacting protein 2)
- DNAJC6 (DnaJ heat shock protein family (Hsp40) member C6)
- DTL (denticleless E3 ubiquitin protein ligase adapter)
- REEP5 (receptor accessory protein 5)
- PTK2B (protein tyrosine kinase 2 beta)
- HNF4G (hepatocyte nuclear factor 4 gamma)
- RAB11FIP2 (RAB11 family interacting protein 2)
- NPRL3 (NPR3 like, GATOR1 complex subunit)
- CDC14A (cell division cycle 14A)
- WASHC3 (WASH complex subunit 3)
- HSPH1 (heat shock protein family H (Hsp110) member 1)
- BBS4 (Bardet-Biedl syndrome 4)
- COPZ2 (coat protein complex I subunit zeta 2)
- ADRA1A (adrenoceptor alpha 1A)
- AKIRIN2-AS1
- KAT8 (lysine acetyltransferase 8)
- XK (X-linked Kx blood group antigen, Kell and VPS13A binding protein)
- PTGDR (prostaglandin D2 receptor)
- AKAP9 (A-kinase anchoring protein 9)
- CEP68 (centrosomal protein 68)
- ARIH1 (ariadne RBR E3 ubiquitin protein ligase 1)
- PRAF2 (PRA1 domain family member 2)
- SMC1A (structural maintenance of chromosomes 1A)

Down-regulated or lower (72):
- AFM (afamin)
- AMBN (ameloblastin)
- ARPC4 (actin related protein 2/3 complex subunit 4)
- ARPC5 (actin related protein 2/3 complex subunit 5)
- ASAH1 (N-acylsphingosine amidohydrolase 1)
- AURKA (aurora kinase A)
- BABAM2 (BRISC and BRCA1 A complex member 2)
- BID (BH3 interacting domain death agonist)
- BLMH (bleomycin hydrolase)
- BNIP3L (BCL2 interacting protein 3 like)
- BRINP3 (BMP/retinoic acid inducible neural specific 3)
- CA4 (carbonic anhydrase 4)
- CACNA1I (calcium voltage-gated channel subunit alpha1 I)
- CACNA1S (calcium voltage-gated channel subunit alpha1 S)
- CACNB1 (calcium voltage-gated channel auxiliary subunit beta 1)
- CALD1 (caldesmon 1)
- CALM1 (calmodulin 1)
- CALU (calumenin)
- CAPNS1 (calpain small subunit 1)
- CASP10 (caspase 10)
- CCDC181 (coiled-coil domain containing 181)
- CCL18 (C-C motif chemokine ligand 18)
- CCN2 (cellular communication network factor 2)
- CD8B (CD8 subunit beta)
- CDC42BPA (CDC42 binding protein kinase alpha)
- CDKN1C (cyclin dependent kinase inhibitor 1C)
- CHRNB1 (cholinergic receptor nicotinic beta 1 subunit)
- CNTNAP1 (contactin associated protein 1)
- COPS8 (COP9 signalosome subunit 8)
- COX7A2 (cytochrome c oxidase subunit 7A2)
- CPNE6 (copine 6)
- CPS1 (carbamoyl-phosphate synthase 1)
- CREBZF (CREB/ATF bZIP transcription factor)
- CTSB (cathepsin B)
- CTTN (cortactin)
- CYP2A7 (cytochrome P450 family 2 subfamily A member 7)
- DAXX (death domain associated protein)
- DENND1A (DENN domain containing 1A)
- DLGAP1 (DLG associated protein 1)
- EFCAB14 (EF-hand calcium binding domain 14)
- ESRRA (estrogen related receptor alpha)
- FAM222B (family with sequence similarity 222 member B)
- FAM50A (family with sequence similarity 50 member A)
- FCMR (Fc mu receptor)
- GFPT1 (glutamine--fructose-6-phosphate transaminase 1)
- GMDS (GDP-mannose 4,6-dehydratase)
- GNAS (GNAS complex locus)
- GNAT1 (G protein subunit alpha transducin 1)
- HAND2 (heart and neural crest derivatives expressed 2)
- HDAC6 (histone deacetylase 6)
- HTR3A (5-hydroxytryptamine receptor 3A)
- IARS2 (isoleucyl-tRNA synthetase 2, mitochondrial)
- IGF2BP2 (insulin like growth factor 2 mRNA binding protein 2)
- IGFBP2 (insulin like growth factor binding protein 2)
- IMPDH1 (inosine monophosphate dehydrogenase 1)
- MTCL1 (microtubule crosslinking factor 1)
- PDIA6 (protein disulfide isomerase family A member 6)
- PIK3R4 (phosphoinositide-3-kinase regulatory subunit 4)
- POLR1G (RNA polymerase I subunit G)
- PPAT (phosphoribosyl pyrophosphate amidotransferase)
- PTPN21 (protein tyrosine phosphatase non-receptor type 21)
- RASA1 (RAS p21 protein activator 1)
- RPP38 (ribonuclease P/MRP subunit p38)
- SIRAL2 (SIR2 antiphage like 2)
- SLC25A16 (solute carrier family 25 member 16)
- SMNDC1 (survival motor neuron domain containing 1)
- SNHG20 (small nucleolar RNA host gene 20)
- TMA16 (translation machinery associated 16 homolog)
- WWC2 (WW and C2 domain containing 2)
- XBP1 (X-box binding protein 1)
- ZNF821 (zinc finger protein 821)
- ZNF83 (zinc finger protein 83)
